Organism: Homo sapiens
Source: Enrichr library LINCS L1000 Chem Pert
Set type: genes differentially expressed after treatment with a drug or compound
Resource: https://clue.io/

Up-regulated or higher (123):
AMDHD2, ANKRD36B, ARMCX1, ASAH1, ATF4, BCL2A1, BEX4, CAMLG, CAST, CCNG1, CCNG2, CD52, CDIPT, CDKN1C, CHI3L1, CLEC7A, CLTA, CRIP1, CTSA, DAPK1, DDIT3, EVI2A, FAXDC2, FOLR1, FOXO4,
FTH1, GABARAP, GABARAPL1, GADD45A, GNPDA1, GNS, GOLGA8H, GPX3, GPX4, GRN, GSDMB, GSN, H2AC6, HBP1, HEXA, HMOX1, HTATIP2, IDS, IFI6, IGBP1, IRS2, ISG20, KDM3A, KLF6, KLHL24,
LAMP2, LETMD1, LGALS3, LINC00342, LXN, LY75, LY96, MAFF, MAP1LC3B, MARCKS, MDK, MINDY1, MME, MTMR11, MVP, MXI1, N4BP2L1, N4BP2L2, NDFIP1, NEAT1, NEU1, NPC1, NPC2, OGA, PCK2,
PDGFC, PECAM1, PGGHG, PIK3IP1, PLIN2, POLD4, PPBP, PSAP, QPCT, RAP1GAP, RELB, RETREG2, RGS10, RIOK3, RPS11, RRAGC, RRAGD, SAT1, SCNN1A, SDCBP, SELENOP, SKAP2, SLC16A6, SLC1A1, SLC67A1,
SLC6A15, SLC7A11, SLC7A7, SNHG32, SPAG9, SQSTM1, ST3GAL5, STX1A, SULT1A1, SULT1C2, SWAP70, TFPI, THEMIS2, TMEM140, TNIP1, TPP1, TREM1, TSC22D3, TSPAN31, UBE2B, VAT1, XIST, ZC2HC1A

Down-regulated or lower (71):
ADAMTS1, AK1, AK4, ALDH1A1, ALDH1A3, ATP1B1, BOP1, CADM1, CCL2, CCND1, CCNE2, CD44, CDC25A, CDC6, CKB, CSE1L, CTPS1, CXCL1, DDIT4, DTL, ENAH, FABP5, FASN, FEN1, FGFBP1,
FGFR3, FGFR4, GAPDH, GSTM3, H2AX, HNRNPAB, ICMT, IGFBP3, IGFBP5, ITM2A, LAPTM4B, LRRC59, MAK16, MCAM, MCM10, MCM3, MCM5, MEIS2, MLLT11, MMP12, MYCBP, NUP85, PCNA, PLOD2, PMP22,
POLE2, PPARG, PSPH, RANBP1, RFX5, RGS2, RRM2, SDC2, SERPINA3, SERPING1, SKP2, SLC26A2, SRM, SRSF7, STRA13, TFRC, TIMELESS, TK1, TNC, TUBG1, TYMS

Gene set: LJP005 HCC515 24H-NVP-BEZ235-0.37
